Gene set: GSE115421 Rosiglitazone P4 Hs Adipocytes
Species: Homo sapiens
Database: Enrichr library Diabetes Perturbations GEO 2022
Study: GSE115421
Set type: genes differentially expressed in disease samples or models against controls
Resource: https://appyters.maayanlab.cloud/#/Gene_Expression_T2D_Signatures

Down-regulated or lower (197):
CNTF, SGK2, SEMA3G, AQP7, MOGAT1, JAKMIP3, FABP3, KCNIP2, PCK1, ITIH1, PPP1R1A, SCN4A, TREX2, CLDND2, CKMT1B, INSC, ANO5, CLMN, STON1, NKD2, AQP3, SLC24A2, MYZAP, FGR, OMD,
CIDEA, RD3, MMD, SLC25A18, MLXIPL, PLEKHG6, TMEM132C, HPR, LIPE, ACSL1, CYP4F12, HCAR2, C5AR1, CA3, DNAH2, GPR37, TTPA, PM20D1, SLC38A11, AVPR1A, ABCD2, RASGRF1, CCDC141, ONECUT2, RUMY3,
MAP1LC3B2, DDX43, CSF2RA, PDE3B, UBE2QL1, SLCO2B1, SLC6A20, UCP2, SLCO4C1, CALCRL, CITED4, FABP7, FABP5, DHRS2, CDNF, HP, MC2R, SLC9B1, ADIPOQ, LAIR1, PDK4, CALB2, CPT1B, ABO, CEACAM1,
NEUROD1, ACACB, TRIM49B, LRRC8B, NWD2, BBOX1, AADAC, TM7SF2, MESP1, CTAGE4, MSANTD1, LVRN, IL1B, PRKAR2B, POU5F1B, THRSP, PFKFB1, LPCAT3, NPY4R, STAR, WNT9B, SLCO2A1, SLC27A3, CNTNAP3, PALMD,
CPA2, CD96, STARD8, GPD1, ICA1, SALL1, LPL, HAVCR2, PLGLB2, POU2F3, GPAT3, DIO2, ADAMTS15, KLB, LBHD1, TTC9B, ANKRD31, SCD, MUC4, PLIN4, ZMYND10, ALDH1L1, NLGN4X, CIDEC, PMP2,
DTX4, DGAT2, SLC19A3, KCNQ3, GLP2R, PDZD2, OASL, TSHR, SCGN, DMRT2, KLHL31, KCNB1, HLA-DRA, HCAR3, NPIPA2, ASPNAT, ABCG1, PPP1R1B, SLC1A3, EFNA1, FFAR4, CDHR1, ONECUT3, RTN4RL1, PHOSPHO2,
ADH4, RXRG, SLC6A4, NNAT, RNF125, SAA2, TICAM2, NR1H3, ADCY5, PDE1B, TMEM74, MRAP, AOC2, LGR5, ADAMTS9, PLEKHA7, ECSCR, OAS1, ARPC4-TTLL3, LIMS3, ADRA1A, GPR34, LGALS12, DLGAP2, NOS1AP,
AK7, NKAIN1, CEBPA, BTLA, TRHDE, TMEM170B, IRF8, FLVCR2, CITED1, GRIN2B, PRG4, PCDH19, CKMT1A, FABP4, SCAMP5, GAS2L2, KRT79, LRRIQ3, MC5R, CFAP74, ANKDD1B, C4B_2
